Hdac2 KO mouse GSE54785 sample 2844
Mus musculus, Enrichr library Gene Perturbations from GEO

Study: GSE54785
Set type: genes differentially expressed after knockdown, knockout, mutation or overexpression of the named gene
Resource: http://www.ncbi.nlm.nih.gov/geo/

Up-regulated or higher (237):
Mtm1, Apol9b, Igf2bp2, Gdpd3, Sgk2, Depdc7, 1110006E14RIK, C2, Akr1b7, Mtmr7, Gda, Myef2, Itln1, Apoc3, Trim40, Pla2g5, Apoa4, Rps9, 6030422H21Rik, Krt20, Slc15a2, Cldn4, St8sia5, Lgals6, Tmem252,
B3gnt6, H2bc21, Atosb, St3gal3, Ly6m, LOC102639375, Rian, Nts, Tns4, Cd163, Plcd3, C430042M11Rik, Mirg, Raet1a, Mal, 9130022E09, Dnph1, Cyp4f14, Ptk6, Ppm1j, Defb45, Ap1s1, Slc13a1, AI506816, Bex1,
Hsd3b3, B330016D10Rik, Sprr1a, 6720468P15Rik, Sptssb, Apoa1, Clec2h, Fabp1, Dpep1, Cartpt, H2ac19, Pla2g3, Ccl9, Wfdc18, Spdyaos, Xlr3b, Capsl, H2-T11-ps, Pop4, Pdk4, Cxcl5, Gem, Colec10, Areg, Grp,
Gcnt3, Anxa9, Gm5817, B4galnt2, Myzap, Ints1, Cirbp, Cyp3a11, 6720422M22Rik, Clca4a, 9130214F15Rik, Mcub, Ceacam12, Arl14, Hspb1, Dmp1, Tdo2, Serpina3n, Meg3, Cgref1, Lct, Pla2g12b, Ifrd1, Mpst, H2-T23,
Stk25, Cep290, Fmo5, Six2, Dbp, B3gnt3, Sprr2h, Rgs5, Ly96, B230117O15Rik, Dcpp2, Tmigd1, Slc2a2, Clcn2, Rassf4, Reg1, Pdlim2, Tlr13, Rmnd1, Panct2, Gm1965, B230214O09Rik, Prkg2, Fv1, Mlkl,
Adh6a, H60c, Tas2r108, Oasl2, Fabp2, AI747448, Ppfia2, Mgat4c, 5730507C01Rik, Reg3b, Gal, Chp2, Cdc42ep2, Ca1, Amph, Ugt2b5, Aldh1a1, Cyp2b10, Apoc2, BC023969, Igkv15-103, Mmp13, Mttp, Iglc2, LOC676708,
Prdx2, Col8a1, Cyp2c65, Hsd3b2, Vps52, Ifi202b, Galntl6, Igkv4-72, Mt1, 1700096K18Rik, Serpine1, Cxcl1, Reg3g, Ncoa7, Leap2, Tpd52l1, Akr1b8, Erdr1x, Fam3b, Zfp600, Flywch2, Fgf7, Agr3, Copz2, Slc51a,
Ccdc71l, Clca4c-ps, Svs4, Ddx3y, Gm19966, Isg15, Apol6, Fa2h, Ddx60, Hsd3b6, Cyp3a13, Aspg, Zfp982, Ifit1, Ctxn3, Nalf1, 4633401B06Rik, Ccdc198, Socs3, Slc46a3, Aldh1a2, Diras2, 9130024F11Rik, Zbp1, Prap1,
Gpsm2, Ca8, Capg, 2310079G19Rik, Klhl30, Sprr2a2, H2-T13, Fgl1, Plet1, Lypd8l, Hspb7, Morn2, 2810416G20Rik, Rbm28, Svs6, D17H6S56E-5, Cyp3a25, Ncapg2, Ptgs1, 1810065E05Rik, Alpi, Foxm1, Isx, St3gal4, Pln,
Treh, Emp1, Snhg3, 4930526I15Rik, Cckar, Myl7, Crlf1, Morn4, Gprc5a, B230354K17Rik, Ttyh1, Pcsk1

Down-regulated or lower (363):
1200015M12Rik, 1200016E24RIK, 3930401B19Rik, 5430410E06Rik, 5830407E08Rik, 5830435N17Rik, 5830453J16Rik, 5930433N17Rik, A130040G06RIK, A130040M12Rik, A130071D04Rik, A530030E21Rik, A930005H10Rik, Loricrin, AB124611, Abcg5, Adamts15, Adhfe1, Adig, Adipoq, Adrb3, Afap1l2, Afm, Ahnak2, AI314760,
AI467606, AI504432, AI661384, Akna, Alb, Aldh6a1, Amy1, Apoc1, Ar, Arhgap45, Arhgdib, Arl4c, Arxes1, Arxes2, Ascl2, Bnc1, Atp10d, Atp1a2, Atp6v0e2, B230114P17Rik, B3galt2, B430316J06Rik, Bank1, Banp, BB144871,
BB163080, BC034902, Bmx, Btla, C3, C4bp, C80258, Ca3, Ca5b, Calhm6, Capn13, Cbr2, Cbr3, Ccdc126, Ccdc25, Ccdc80, Ccl19, Ccl21a, Ccl5, Ccr6, Ccr7, Cd19, Cd2, Cd209b, Cd22,
Cd27, Cd28, Cd37, Cd3d, Cd3g, Cd48, Cd5, Cd52, Cd53, Cd79a, Cd79b, Cd8a, Cd8b1, Cd96, Cdk5rap1, Cdo1, Ces1c, Ces1d, Ces2b, Cfd, Cfh, Chordc1, Cidec, Ckmt2, Cldn8,
Clec4a3, Clps, Cma2, Cnn2, Coch, Comp, Coro1a, Cox8b, Cpa3, Cpm, Crisp1, Cry1, Csprs, Ctse, Cxcl9, Cxcr6, Cyp2c68, Cyp2d10, Cyp2e1, Cytip, Cytl1, D130062J21Rik, Dapl1, Dnaja1, Dock10,
Dpyd, Dram1, Dsc3, E430024C06RIK, Ebf1, Eci3, Edn2, Efemp1, Efhd2, Epyc, Ets1, Fabp4, Fam78a, Fcer1a, Fcer2a, Fcmr, Fli1, Fmo1, Fmod, Fxyd5, Fyb1, Fyn, G0s2, Gata3, Gatm,
Ghr, Gimap1, Gimap4, Glb1l2, Glycam1, Gm11346, Gm14399, Gm14434, Gm19980, Gm7592, Gpm6a, Gpr174, Gpr18, Gpsm3, Grap, Gvin1, Gzmk, H2-Aa, H2-D1, H2-Ea, H2-L, H2-Q2, H2-T18, H2bc18, Hcls1,
Hebp1, Hp, Hpgds, Hspa1a, Hspa1b, Hspa8, Hsph1, Hvcn1, Hycc1, Icam2, Ifi203, Ifi204, Ifi209, Ifi211, Ifi27l2a, Igf1, Ighm, Ighv1-72, Igk, Igk-V21, Igkv6-15, Igkv6-25, Iglc3, Iigp1, Ikzf1,
Il17b, Il21r, Il2rg, Il33, Il7r, Inmt, Ipcef1, Irag2, Irs3, Itgal, Itgb2, Itgb7, Kazald1, Klf2, Klhl42, Klhl6, Klk8, Klrd1, Kmo, Krtap13-20, Laptm5, Lat, Lck, Lef1, Lefty1,
Lep, Limd2, LOC381765, LOC552901, LOC665506, Lpl, Lpo, Lrrn4, Lrg1, Ltb, Ly6d, Ly9, Madcam1, Marco, Mblac1, Mcpt1, Mcpt2, Mela, Meox2, Mex3b, Micall2, Mir1931, Mndal, Mreg, Ms4a1,
Ms4a4b, Ms4a4c, Ms4a6b, Mup7, Mylip, Mzb1, Nfkbie, Nkg7, Nkx6-2, Nlrc5, Nnat, Nnmt, Nrros, Nxpe2, Ocel1, Orm1, Osr1, P2ry10, Pi4k2a, Pik3c2g, Pla2g2d, Pla2g4c, Plin4, Plxnd1, Pnliprp1,
Pnliprp2, Prdm16, Prg4, Prkar2b, Prkcb, Prkcq, Prr18, Ptpn22, Ptprc, Ptprcap, Pygl, Qpct, Rac2, Rassf5, Reg4, Retn, Rftn1, Ripor2, Rpl17, Rsl1, Sash3, Cd36, Scd1, Sell, Selplg,
Serpina10, Serpina1b, Serpina1c, Serpina3c, Serpina3g, Serpina9, Serpinb6b, Sfrp2, Sh2d1a, Shisa2, Shisa3, Sit1, Slc27a2, Slc34a2, Slc36a2, Slc37a2, Slc5a3, Slc7a10, Slfn2, Slfnlnc, Spta1, Srgn, Stap1, Stat4, Steap4,
Stk26, Sult1c2, Tbc1d10c, Tcf7, Tcf7l1, Tcra, Tdrp, Tgtp1, Thbd, Thrsp, Timd4, Timp4, Tmem117, Tmem14c, Tnfrsf13b, Tnfrsf13c, Lcp1, Tppp, Traf3ip3, Trat1, Trav9d-3, Trf, Tspan32, Ttr, Upb1,
Upk3b, Vmn2r84, Vtn, Vwf, Was, Xist, Zfp429, Zfp467, Zfp708, Zfp748, Zfp862-ps, Zfp874a, Znf41-ps
